Organism: Mus musculus (genes given as human orthologs)
Source: Harmonizome dataset SILAC Phosphoproteomics Signatures of Differentially Phosphorylated Proteins for Gene Perturbations
Set type: gene perturbation
Association: protein-gene associations by differential phosphorylation of protein following genetic perturbation of cells
Measurement: protein phosphorylation by SILAC

Increased phosphorylation (55):
ADGRL2, ANKRD13A, ANKS1A, ARHGAP12, ARHGAP35, ARHGAP5, CBL, CTNND1, CTTN, CYLD, DAB2, DDR2, DENND2B, DOK1, EGFR, EPHA4, EPHB3, EPN2, EPS15, ERBB2, FER, FGFR1, FYN, GAB2, GAREM1,
GIT2, GJA1, HCK, INPPL1, ITSN2, KIRREL1, LPP, MAPK14, NECTIN2, NEDD9, PARD3, PDGFRB, PEAK1, PIK3CA, PIK3R2, PLCG1, PXN, RIN1, SH3PXD2A, SHC1, SPRED2, SPRY1, STAM2, STAT5B, TGFB1I1,
TJP1, TNK2, TNS1, VAV3, ZDHHC8

Decreased phosphorylation (7):
EPHB4, EPHB2, IFITM3, PDGFA, TNS2, AXL, GAB1

Gene set: EGF_PTP1B_KO vs wt_MEF (Mouse) [18515860]
Study: PMID:18515860
